Methyl-Fasudil
Homo sapiens, Enrichr library LINCS L1000 Chem Pert Consensus Sigs

Set type: genes differentially expressed after treatment with a drug or compound
Resource: https://maayanlab.cloud/sigcom-lincs/#/Download

Up-regulated or higher (246):
HIF1A, HOMER1, NID2, NEFH, KLK5, GPM6A, LPCAT1, RFTN1, SLC5A6, MRPL4, AMIGO2, ID3, CPNE3, BMP2, GSTM3, SHB, CFD, MATN2, NKG7, MTG1, POLR2L, SLC6A8, WSB1, ANXA3, RBPMS,
EDN1, ADIRF, TUBB2B, PAPSS2, NES, NID1, LAMC3, THBS4, MUC5AC, NPIPB3, MXRA7, NDUFS8, NBEA, PENK, MRPS16, SOWAHC, ATP9A, FBXO21, SLC38A1, HSPA8, EDNRA, PAX6, AURKAIP1, ATP5F1D, MRPL20,
AKR7A2, CEBPA, POLR2I, NPTX2, POLD2, CCDC85B, TCEAL4, C7, CD93, WASHC5, FRS2, RARRES2, PFAS, CHIC2, TAGLN, FXYD6, ZNF721, CYP4B1, MRPS28, CEBPD, NRCAM, SYNM, PCP4, TGFB3, GAL,
RRBP1, NOP14, CKM, C1QA, PEG10, EXOC3, PGLS, PCSK1N, CLUH, PPRC1, GAP43, RDH14, CRK, ENC1, POGLUT2, RHOBTB1, SDHA, SLC75A1, SEMA4C, LPL, FEZ1, PRDX2, NXN, GYG1, AOPEP,
MRPL11, PNMA1, UQCRFS1, HEY1, MRPS34, SELE, CDC25A, CHD7, MRPS12, LRRN3, ID4, GLS, LAMP5, SPATA20, CHST2, GPX7, NXF3, CAD, DPYSL2, CRYAB, FASTKD3, RAB11FIP1, MYL9, ZNF423, PTGIS,
CXCL13, SPOCK2, DACH1, VCAM1, STXBP2, ANOS1, CTSG, NSG1, COMP, PPP1CA, ADRM1, MRPL23, FABP5, ATP8A1, CHI3L1, TAX1BP3, PTPRN2, PNMA2, ECHDC3, FRZB, AUTS2, DRAP1, TARP, FPGS, PRKX,
FUT8, PPP1R14B, ACD, SST, METRN, REX1BD, TENT4A, PRKCZ, DCX, CORO1A, SLIT2, AZU1, CLU, PDZD2, KCNJ16, ENPP1, OTULINL, INAVA, TENM3, MAB21L1, ASS1, RBP4, CSRP2, PEBP1, TESC,
CCND2, ACAT1, VASH1, SNX7, EFNB2, SOBP, PLAC8, CTNND1, TXLNA, SUPV3L1, IFRD2, RASIP1, ZBTB20, APRT, CADM1, EXOSC4, PAFAH1B1, NR2F6, TMEM97, MRPL12, IL13RA2, PRTN3, PLEKHM1, SLC6A3, EBNA1BP2,
ASL, MNT, ABCF3, SRM, ZNF512B, UPP1, SLC12A2, PRMT1, MEIS2, GRWD1, DCXR, NFATC3, BGN, NANOG, MEST, NDUFV1, GOLGA8H, FCN3, TTLL12, COL4A3, BST2, RBP1, ZNF160, AKR7A3, NDRG4,
MRTO4, MYO5C, MT1F, PXMP2, REEP1, PGC, NEBL, PXDN, CRABP1, CHEK1, HSPB8, CST7, PPP1R13B, TBL1X, SCG5, CLDN5, CES2, ZNF593, GATA6, PEG3, CHGB

Down-regulated or lower (245):
CHN2, COL5A2, WFDC2, RSL24D1, ATF3, LRRC31, TRAM1, TGFA, NUPR1, FYN, UBR5, SGK1, CYP1B1, TNFSF10, EYA2, TRIB2, SESN1, CD44, BTG1, MAL, COL4A5, AZIN1, IGFBP5, LGALS1, CREG1,
CD164, GAS7, ZNF395, SLC31A2, RAB25, TMEM255A, HAL, YPEL5, SCGB1D2, CDK2, IL13RA1, GJB1, LY96, HMGB2, MELK, POLR1C, UBE2B, EMP1, PPM1H, GLRX, MITF, SNX10, CTSK, KRT15, SUN1,
GDE1, STX7, RMND5A, SEL1L, LYST, RALB, TMBIM1, CAPG, MPP1, RASGRP1, RAI14, GDF15, PXN, RTN4, CD99, IGBP1, CALML4, CALM3, PGAP3, SLC1A1, SERPINE2, SAT1, TIPARP, SNAP23, UBE2A,
DHRS9, EIF5B, CRKL, ITPRID2, SASH1, S100A7, ALDH1A1, ANKRD28, SMARCA2, SCGB2A2, COL15A1, RANBP9, MEIS1, EMX2, PRC1, AGPAT1, F13A1, WNT5A, TCEAL9, MKNK1, STXBP6, ATRN, ATP6AP2, FGB, NRN1,
AKR1C3, CANX, SYBU, CLCN3, LMBRD1, LETMD1, ACSL1, S100A9, ATG4A, TSPAN7, NEK2, CENPU, TMPRSS2, CDKN1A, PRKACB, GRB7, CNOT8, FAM8A1, DDIT4, PSAT1, GLUL, ACSM3, SERP1, CLDND1, PTK2,
AQP3, CDH1, ECM1, CAV1, DMXL2, ITM2C, GAD1, CST6, TRIM2, ASPH, TPX2, PIK3CA, ITGA6, NUSAP1, ELOVL5, ADM, SERPINA6, TSC22D3, HSPA4, LEF1, PDGFC, SV2B, RANBP2, NCK1, PAPSS1,
CLIP1, NT5E, CDC50A, MYOF, ADAM28, LTF, SPAG1, VLDLR, ALOX5, OVGP1, CHN1, SHC1, CUL4B, HOXB2, AIDA, SERPINI1, IFI16, CRYL1, HSD17B4, AQP9, SERPINA3, ME2, FAXDC2, SEC62, LIMS1,
NMI, TNC, AHNAK, ITGB1, ANXA1, GRIA2, PLAAT4, TMEM123, LRRFIP1, ITGB3BP, SHTN1, HOXB7, CAV2, IPO13, CEP70, GRAMD1C, MMP1, VAMP7, TACSTD2, SCGB2A1, PAMR1, CD59, QPCT, NCALD, TMBIM6,
SERPINF1, CXCL8, ESRP1, CDK14, SNX13, KMO, AZGP1, MATR3, PLSCR1, HLA-DRA, TRIM22, NRGN, CLIC4, CAST, MYO6, HECA, XBP1, CHMP5, GALNT3, PTPN3, KTN1, PSIP1, GRB14, ADAM10, EIF4B,
CIAO3, ARL6IP5, VTCN1, UBE2L6, HLA-DOB, MAFB, PPP3CA, YWHAZ, GREM1, PRAME, OAS3, SELL, POSTN, SERPINA1, ARID5B, UPF3B, NPY1R, POLR2K, TBL1XR1, MAGEA3
